Gene list: A549 GIVINOSTAT 10UM 24H
Species: Homo sapiens
Database: Enrichr library Sciplex Drug Perturbation Signatures 2025
Set type: genes differentially expressed after treatment with a drug or compound
Resource: https://jaspar.elixir.no/

Up-regulated or higher (500):
AP2S1, HDAC5, PCYOX1, AFTPH, MLF1, USP9X, LMBR1, SREBF1, UBA52, LIMA1, AKAP13, KRT19, KDM5A, PCBP3, SEL1L, ARIH2, PIBF1, PEG10, TTC19, ABHD18, ARHGAP9, MFSD12, KCNH7, IDI1, BOLA1,
BMERB1, DDIT3, VCL, ATP6V1D, PIP5K1A, DDX50, CD46, HLTF, TMEM135, STK4, ETV7, PPFIA1, EML6, GDE1, RNASE7, STAT3, PIKFYVE, UBE2H, SQSTM1, USP15, BIRC3, MFSD8, OPTN, RALGAPA2, RHOA,
ARHGAP12, COL26A1, KLHL13, ATP2B4, NXN, PCMT1, ARF4, RPS5, SERPINB1, ORMDL2, VMP1, TEX14, PLD3, SLC38A12, ZKSCAN1, FBXL2, DNM3, ID2, KMT2C, LMTK2, CBR4, TMEM41B, MARK3, ACAP2, DNAJB1,
SRFBP1, CLTC, DCXR, TXNIP, MSMO1, EHD1, PANK3, SSBP2, DNAH12, TFRC, LPIN1, SECISBP2L, HSPA5, EGR1, LRPPRC, ATRN, MORF4L1, ATP6AP2, SWI5, DOCK4, HSP90B1, ARIH1, PPP1R13B, CEP290, NRDC,
LDLR, SELENOI, TRAPPC9, RAB11FIP1, SRPK2, CEBPZ, SCD, TAOK3, LOC112694756, TMTC3, WDR70, SLC35D4, DAAM1, PRKAR2A, RBBP6, CHKA, PIK3C2A, FIRRM, GLS2, KTN1, VGF, CALR, VDAC2, LPCAT3, MYO9B,
ATP6V0D1, AGTPBP1, STC1, BSG, DCBLD2, STAT1, SH2D4B, SQLE, EEA1, PKM, ATG2A, SCARB1, P4HB, RPL8, RAB3B, ATP1B2, HADHB, RPS8, SLC25A21, TOM1L2, INSIG1, RIOK3, SUPT6H, SPTAN1, PNPLA2,
ACTN4, PPP6R3, XKR6, UBP1, FBXO33, ZFP90, BICDL1, CYP4F2, ARFIP1, KDM5B, SLC4A8, CCNYL1, FARP2, TUBA1A, KIDINS220, RPL18, RPS16, VRK3, ENTREP2, GCLC, STARD4, ATP1A3, PTPN1, CAMKMT, FAM53C,
DHCR7, RABEP1, TM7SF2, ACSBG1, SLC9A1, RAB1A, STK33, DNAH3, PTGES2, ACACA, SND1, DHCR24, ACTG1, R3HCC1, ZCCHC14, NMT2, MAP3K13, CAB39, ANKIB1, HABP4, ANKRD26, USP49, SYT1, RIMKLB, FASN,
H2AZ2, CLCN3, GNS, NPTN, AREG, TNFRSF10B, RNGTT, SFTPA2, PPM1G, HIP1, AHNAK2, TBC1D16, RPL28, SYT12, PTEN, GPRC5A, LAMP2, KATNBL1, KCNAB1, PSMF1, EXOC6B, TXNRD1, ARL6IP1, UBR3, TTC1,
OSBPL8, TMBIM6, CBFA2T2, WDR37, ZNF106, ELOVL5, FOXK2, PRUNE2, ACSS2, ACSL4, TMTC2, CLPTM1, TPST1, METAP2, FLNA, GSK3B, ZNF367, SUPT5H, CSNK2A2, PITPNA, ROBO1, TENM1, YWHAB, APLP2, H1-10,
SPG7, COG5, KNTC1, EGFL7, NEDD4L, LRPAP1, CALM1, HERC1, MYCBP2, NR1H4, ACLY, SLC38A1, MAPK8, WDR26, RIPK2, RNF24, ACSL3, CNKSR3, UBC, CCN2, NR6A1, ZER1, WIPF2, MYLIP, GOLGB1,
NUCB1, SMYD3, PLEKHB2, FAM234A, NREP, WSCD1, HDAC3, DBI, SCGB1D1, ALDOC, KIF3A, TXNDC16, SCYL2, CCDC148, MICU1, VPS53, ASCC2, CRIM1, SLC38A10, RPLP0, H3-3B, CALN1, TFPI2, PITRM1, RPS6KC1,
BBS9, POLR2B, LRRC49, PPP1R3A, EEPD1, MVD, DAD1, RSU1, HMGCS1, RAD51B, TYW1B, GLCE, ANXA1, RPS2, SBNO1, TPR, TLN2, ABTB2, FAM91A1, AP2A1, RB1CC1, CTR9, NHERF1, ATP6V1A, NSMCE2,
SLC2A3, HOMER1, RPS18, CD59, HSD17B11, CLU, TCN2, WASHC4, IDH1, FAM13B, ITPR2, TRAFD1, ABCB9, WSB1, NPC1, HADHA, MAGT1, UBAP2, RARS1, ULK4, VPS8, AFF4, RBM4, AP3S1, RAB7A,
MRPL11, MAP2K3, DAGLB, FRYL, CKB, BLTP2, RPS21, EEF2, TPI1, CLASRP, PSMD2, NOSIP, GLYR1, ABL2, CD81, SOAT1, ATG4B, HSP90AA1, H2BC5, TRIM37, NME7, ATP6V0A1, RHOB, PPP1R12A, MLLT3,
CRK, MUSK, WDPCP, PHF14, TMPRSS9, FDFT1, TGM2, ADIPOR2, PPM1E, GMCL1, STK17A, MFSD11, CCDC88A, H4C8, CDKL5, PRDX1, EZR, DHRS2, SORBS1, SNX29, SIRT2, HYCC1, AAK1, RNF216, DNER,
CLTA, RNFT2, ATP5F1B, MARCHF6, TANC2, FRMD5, ERGIC2, USP32, GDF15, DOP1A, UBE4A, SERPINE1, H1-0, ORC4, SERTAD2, SEC22A, TUBGCP2, AACS, CRISPLD2, DENND4A, CGREF1, EDA, PCLO, CPEB4, CEACAM20,
EVI5, SPATA17, RANBP10, CTNNA1, STAU1, CACUL1, ATF6, HIVEP3, CCSER2, SSR1, EXTL3, LMTK3, MTHFR, SYAP1, CPM, TIMP2, LUZP1, LRBA, CAP1, EPB41L5, NCAM1, H2AC6, GRB2, TOR1AIP2, PRKCB,
SKIC3, SNX1, DYNC2H1, JPT1, HSD17B12, ABCA7, ZSWIM6, DNAJC1, EIF4A3, UBL4A, RTN3, BAIAP2, OTUD7A, SPAG9, SGPL1, KLHL28, LGMN, SEZ6L2, SYTL2, SEPTIN10, CLEC16A, VPS13A, SERPINB9, TAC4, GTF3C1,
CALU, RALGAPA1, SETX, UBB, PDCD6IP, MPP2, OS9, PARP16, ARL8B, RERE, SAMD4B, SKAP2, ROCK2, JUND, MACROD2, HMGCR, LDAF1, CDPF1, POLR2L, RPL3L, PPP1R10, TASP1, GOLGA4, CAVIN1, EXT1

Down-regulated or lower (500):
ABCC1 ABCC2 ABCC3 ABCC4 ABLIM1 ABTB3 ACTN1 ADGRG6 AGFG1 AGO2 AGO3 AGR2 AHNAK AKAP12 AKR1B10 AKR1C1 AKR1C2 AKR1C3 AKT3 ALCAM ALDH1A1 ALDH3A1 ALDH3B1 ANK3 ANKRD44
ANP32B ANTXR1 ANXA2 ANXA4 AOPEP ARHGAP11B ARHGAP24 ARHGAP26 ARHGEF28 ARID1A ARID1B ARID2 ARID4B ASAP1 ASH1L ASPH ASPM ATAD2 ATAD2B ATE1 ATP1B1 ATP2A2 ATP8B1 ATXN1 ATXN7L1
BAIAP2L1 BAZ1B BAZ2B BCL2L1 BICC1 BIRC6 BMPR1B BRCA1 BRD4 BRIP1 C5 CA12 CACNA1D CACNA2D1 CAMK1D CAMK2D CAPRIN1 CCDC138 CCND1 CCND3 CD44 CDC27 CDC42BPA CDK6 CDKAL1
CEACAM6 CENPF CEP112 CHD3 CKAP4 CLASP1 CLDN2 CLIP1 CMIP CNNM1 CNTLN CNTN1 CNTNAP3 CNTNAP3B COL5A2 CPEB2 CPLX2 CREBBP CSGALNACT1 CSTPP1 CTBP2 CUEDC1 CUL1 CUL3 CUX1
CYP24A1 CYRIB DAPK1 DENND5B DGKD DGKH DHDDS DHRS3 DIAPH2 DIAPH3 DIP2B DLG5 DNAJC22 DNAJC7 DNM1 DNMT3A DOCK1 DOCK10 DOCK5 DST DSTN DUSP16 ECPAS ECT2 EFNA5
EGFR EGLN1 EHBP1 EIF2AK2 EIF4B EIF4G1 EIF4G2 ELMO1 ENO1 EPB41L1 EPHX1 ERC2 ETV6 EVA1C EXOC4 FAM107B FANCI FAT1 FBXO11 FBXO17 FCHSD2 FGA FILIP1 FMNL2 FN1
FNBP4 FNDC3B FOSL1 FOXK1 FOXP1 FRMD3 FTH1 FTL GALNT15 GAPDH GBE1 GCLM GCNT2 GEN1 GLIS3 GMDS GNAQ GNPDA1 GPC6 GPHN GPR135 GPR39 GPRIN3 GPX2 GRAMD1A
GRAMD1B GTF2I GTF2IRD1 GULP1 HDAC8 HDGF HECW1 HIPK2 HNRNPA2B1 HNRNPUL1 HSPA9 HUWE1 IGF1R IGF2BP1 IGF2BP3 IGFBP4 IGSF11 IKBIP IMMP2L INPP4B IPO7 ITGA3 ITGB1 ITGB5 JMJD1C
JUP KANSL1 KDELR1 KDM3B KIF13A KIF18B KIFC3 KPNB1 KRT18 KRT7 KRT8 KRT81 KYNU LAMB1 LARGE1 LARP1 LASP1 LCLAT1 LGALS12 LGR4 LHFPL2 LIMCH1 LITAF LPGAT1 LPP
LRMDA LRP10 LRP5 LRP8 LRRK2 LSM14A LTBP1 MALT1 MAML3 MAP1B MAP3K20 MAP4 MAP4K4 MAP7 MAPK6 MCPH1 MCU MDM2 MED13 MED13L METTL16 MFHAS1 MGLL MGME1 MGST1
MISP MKI67 MKLN1 MLLT10 MLPH MON2 MORC4 MPG MSI2 MTA3 MTCL1 MTCL2 MTHFD1L MTUS1 MUC5AC MUC5B MYO10 MYO19 MYO1E MYOF NAMPT NAP1L1 NCOA2 NCOA3 NCOR1
NCOR2 NEDD4 NEDD9 NF1 NFAT5 NFE2L1 NFE2L2 NFIA NFIB NHSL1 NPAS2 NQO1 NR3C1 NRCAM NRG1 NRIP1 NRP1 NSD1 NSD2 NT5C2 NTN4 NUCKS1 NUMB OPA3 OPHN1
OSBPL10 PACS1 PAPPA PARD3 PARD3B PATJ PBX1 PCDH9 PCDHB16 PCED1B PCSK6 PDE10A PDE3A PDE4B PDE4D PDE7B PDE8A PDIA6 PDLIM5 PDXK PFN1 PHC3 PHF21A PHGDH PKP4
PLA2G4A PLCH1 PLEKHA6 PLEKHA7 PM20D1 PON2 POTEF POU2F1 PPP1R9A PPP4R1 PPP4R3A PRC1 PRKCA PRKCE PRR11 PRRC2B PSD3 PTGR1 PTGS2 PTK2 PTPN12 PTPRG PTPRJ PTPRK PTPRM
PUM2 PUS7 QSER1 RAB10 RBFOX2 RBFOX3 RBL1 RBM39 RBM47 RBMX RBPMS RFX7 RHOBTB1 RHPN2 RICTOR RIN2 RNF145 RNF19A RNF213 RNF43 RPRD2 RPS11 RPS19 RPTOR RSF1
RSPO3 RUSC2 S100A10 SCAF11 SENP6 SEPTIN9 SESTD1 SETBP1 SGCD SH3D19 SH3KBP1 SH3RF1 SHANK2 SHLD1 SIK3 SIPA1L3 SLC12A2 SLC22A23 SLC22A3 SLC23A1 SLC35F3 SLC39A11 SLC3A2 SLC7A11 SLC7A5
SLCO3A1 SLTM SMAD3 SMC4 SMIM44 SNRPA SOS1 SOS2 SPATS2 SPATS2L SPTBN1 SRC SRGAP1 SRSF4 ST6GAL2 STAG2 STK32B SUCLG2 SVIL SYNE2 TACC1 TACC2 TAF15 TANGO6 TBC1D5
TBC1D8 TBL1X TBL1XR1 TCF12 TET3 TFPI TGFBI TGIF1 THOC2 THSD4 THSD7A TKT TLK1 TM4SF1 TM4SF20 TM4SF4 TMCC1 TMEM245 TMOD3 TMSB10 TNFRSF1A TNPO1 TNRC18 TNS3 TOP2A
TP53 TPD52 TPM1 TPM4 TPX2 TRAF3 TRAM1 TRIM56 TRIO TSPAN14 TTC28 TUBA1B TUBB TXN2 UBASH3B UBE2E1 UBE2R2 UCK2 UGDH URI1 USP3 USP34 VCAN VEZT VIM
VPS35L VPS54 VPS72 WAC WDFY3 WDHD1 WNK1 WNT7B WWC1 WWOX WWTR1 XIAP XPO1 XRCC5 YAP1 ZBTB20 ZBTB38 ZFHX3 ZFR ZMYND8 ZNF609 ZNF644 ZNF652 ZNRF3 ZRANB3
